Set: Amitriptyline-160 mg/kg in Water-Rat-Kidney-5d
Species: Rattus norvegicus
Database: Enrichr library DrugMatrix
Set type: genes differentially expressed in rat or human cells and tissues after a compound
Resource: https://ntp.niehs.nih.gov/drugmatrix/

Up-regulated or higher (340):
Aadat Abhd14b Abhd17c Acaa1b Acaa2 Acsm2 Adam10 Adam15 Adh1c Adi1 Adss2 Agrn Agxt2 Aifm1 Ak3 Ak4 Akr1a1 Akr1b1 Akr7a3 Aldh3a2 Aldh6a1 Anapc5 Ankmy2 Anp32e Ap2m1
Aph1a Apoe Arf4 Arf5 Arl1 Atf6b Atp1b3 Atp5f1d Atp5mc2 Atp5mc3 Atp5pb Atp6ap2 Atp6v1a Atp6v1c1 Atp6v1c2 Azi2 Bcas2 Bnip3l Bri3 Bsg Btbd1 C13h1orf115 C17h6orf62-ps1 C1qbp C20h6orf136
Ca2 Calm3 Camta2 Canx Cavin3 Ccdc47 Ccni Cd63 Cdc50a Cdh1 Cdk19 Ces1c Chd7 Ciapin1 Cib1 Cisd1 Clcnka Clp1 Cmpk1 Cndp1 Cnppd1 Coa5 Col4a1 Copb2 Cox18
Cpd Cpq Cpt1a Cryab Cryz Ctdsp1 Cth Ctsc Ctsd Ctsl Cul3 Cxxc5 Cyb5a Cycs Cyp2c11 Cyp2e1 Cyp4a8 Cyp51 Daam1 Dab2ip Dao Dcph1 Ddc Ddx27 Ddx6
Degs1 Dmgdh Dnpep Dpp4 Dpys Dusp7 Echs1 Eef1b2 Ehhadh Eif4g2 Elovl1 Emc10 Epcam Ephx2 Esd Etf1 Ethe1 Etnk1 Ezr Fam107b Fam111a Fbp1 Fbxl5 Fh Fmo1
Fmo3 Folr1 Fth1 G0s2 G6pc1 Gabarap Gadd45a Gars1 Gclc Gpx3 Gsta2 Gstp1 Gstt3 Hbs1l Hcfc1r1 Hibadh Higd2a Hk1 Hmga2 Hnmt Hnrnpa1 Hpcal1 Hpn Hsd17b2 Hypk
Iah1 Idh3g Ing4 Isoc2b Isyna1 Itm2c Ivns1abp Khk Kiaa1191 Klk1b3 Pnp Krt7 Lad1 Lamtor1 Ldha Ldhb Lrpap1 Lsm14a Lypla2 Macir Maf1 Mal2 Manba Map2k1 Mat2b
Mbd3 Mbtps1 Med20 Mesd Mllt6 Mpc1 Mrfap1 Mrpl52 Mrps12 Mrps16 Mrps24 Msh2 Mtm1 Mtmr6 Nap1l4 Napa Nat8f3 Ndrg1 Ndufb10 Ndufb11 Ndufs7 Nipsnap1 Nit1 Nme1 Notch2
Npm1 Nudt16l1 Odc1 Oplah Oxa1l Pah Pck1 Pdia3 Pecr Pgam1 Pggt1b Pgrmc1 Phb2 Pkig Plekhb2 Pllp Plpp2 Pnpla2 Podxl Pole4 Popdc2 Ppm1b Ppp1cc Ppp1r14a Ppp1r1a
Ppp1r1b Ppp2ca Ppp2cb Ppp2r1b Prlr Psma1 Psmd6 Psmg1 PTHR1 Ptpn11 Pttg1ip Puf60 Pyroxd2 Rab11b Ranbp1 Rasl10a Rb1 Rbpms2 Rdh10 Rhot1 Rnasek Rnf10 Rnf5 Rnps1 Rock2
Rpl10a Rpl12 Rraga RT1-Da Rtl8a S100a1 Samm50 Sdcbp Sdhb Sdhd Sec11a Sec22b Sec31a Selenbp1 Septin4 Serp1 Sert1 Sf3b2 Sft2d1 Slc12a2 Slc22a12 Slc22a18 Slc22a2 Slc22a5 Slc25a3
Slc27a2 Slc35e3 Slc3a1 Slc66a2 Slc6a18 Slc7a12 Slc7a9 Smagp Smim14 Snn Snw1 Snx14 Snx3 Snx5 Sparc Spp1 Sptbn1 Srrm2 Srsf5 St3gal6 Stat3 Stk3 Stmp1 Suclg1 Dst
Sumo3 Swi5 Sypl1 Taldo1 Tbc1d14 Tgm2 Thada Timcc Tmbim6 Tmem134 Tmem147 Tmem14c Tmem176a Tmem205 Tmem50b Tmlhe Tmpo Tmt1a Tnfsf12 Tns1 Tomm22 Tpm4 Tprg1l Tsen34 Tspan3
Tubb4b Txnip Uba2 Ube2b Ube2z Ubqln1 Ubqln4 UGT1A6 Unc5a Uso1 Wdr83os Wfdc2 Wls Zeb1 Zfp787

Down-regulated or lower (260):
Coprs, Sod1, Spop, Dio1, Ccz1, Rpl6, Cops6, Uqcrc2, Ghdc, Mrps33, Hspa8, Memo1, Snrpel1, Txn1, Rbbp7, Atp1b1, Jun, Trim28, Rpl10, Ikzf5, Pum2, Klf6, Nedd8, Glul, Son,
Vps35l, Uqcrh, Wsb2, Zfp36l1, Erlin1, Vdac2, Tyrobp, Fads1, Acadl, Trak1, Mrps35, Pts, Babam2, Cd48, Tsc22d1, Tdrd7, Use1, Timm13, Gal, Tfrc, Pcid2, Clns1a, Dcn, Dpp7, Tmem51,
Slc25a25, Washc3, Stmn1, Polr2f, Rps20, Osgin1, Myh9, Pgcka1, Cops9, Khdc4, Gsta3, Crtap, Icam1, Trpm7, Ncbp1, Camk1, Sorbs1, Tacr1, Ppfibp1, Rfk, Btbd10, Acly, Fahd2a, Ipo7, Eif5b-ps1,
Ahcy, Serpini2, LOC103690178, Rida, Mrpl15, Mrpl16, Ndufs2, Pxmp4, Luc7l2, Paxip1, Mmp2, Slc25a30, Tspan8, Adamtsl4, Vps29, Rps6, Apoo, Src, Igfbp5, Rpl23, Fahd1, Stxbp5, Spaca6, Itgb1, Rps17,
Zfx, RGD1565157, Fkbp1a, Commd8, Slc38a2, Cisd3, Apcs, Lamp1, Eps8, Jade1, Anxa1, Hmgn1, Ran, Nptxr, Tgoln2, Kcnt1, Rpsa, Adora3, Selenop, Gclm, Fmc1, Lrp2, Acy1, Pop5, Ndufb7,
Pmpca, Rassf1, Galnt11, Cela1, Kmt5a, Pnrc1, Rps8, Zfp524, Pierce2, Depp1, Zfp36, Hspe1, L3hypdh, Nlgn2, Stt3b, Uty, Ndufs6, Rps19, Eif4e, Ndufa5, Gpbp1, Vegfa, Nfe2l2, Umod, Pccb,
Ifrd1, Hmgb1, Enpep, Jtb, Nfib, Wdr11, Mgll, Mif, Pcca, Churc1, Mtarc2, Ndfip1, Gatm, Ccl2, Mgp, Rbp1, Dusp3, Ndufb5, Chmp5, Inhbe, Cstb, Atp2b1, Smad5, Dcxr, Psma5,
Tfam, Col6a3, Cbs, Hnrnpk, Glod5, Cfl1, Ltap1, Rpl35a, Lmcd1, Adamts1, Nid2, Pbld1, Vps51, Syvn1, Macroh2a1, Acta2, Cox7b, Ube2j2, RGD1564906, Btg2, Xylb, Grhpr, Ndel1, Dyrk2, Tagln2,
Lage3, Lamtor2, Ndufb8, Rps15, Tbca, Nsmaf, Psmb4, Anxa5, Slc4a4, Tceal8, Rps5, Nme2, Rpl39, Urod, Cox5a, Exosc7, Capn15, Defb1, Bckdhb, Igfbp3, Rbis, Tagln, Hao2, Lactb2, Mrps5,
Rpl32, Ndufv2, Irf2bpl, Spp2, Csde1, Ankrd13c, Cxcl12, Tmed9, Ctsh, Rps3a, Ibsp, Vdac3, Fos, Ptcd3, Timm10, RGD1561181, Btf3, Flna, Psph, Cltrn, Hdip1, Klf9, Psma6, Chchd3, Rreb1,
Pfdn2, Atp5mf, Anpep, Trim5, Atp5mc1, Emc2, Comt, Timm8a1, Brd3, Calb1
